# CD48

Organism: Homo sapiens
Source: Harmonizome dataset LINCS L1000 CMAP CRISPR Knockout Consensus Signatures
Set type: gene perturbation
Association: gene-gene associations by differential expression of gene A following perturbation of gene B
Measurement: gene expression by L1000 assay

CD48 molecule. This gene encodes a member of the CD2 subfamily of immunoglobulin-like receptors which includes SLAM (signaling lymphocyte activation molecules) proteins. The encoded protein is found on the surface of lymphocytes and other immune cells, dendritic cells and endothelial cells, and participates in activation and differentiation pathways in these cells. The encoded protein does not have a transmembrane domain, however, but is held at the cell surface by a GPI anchor via a C-terminal domain which maybe cleaved to yield a soluble form of the receptor. Multiple transcript variants encoding different isoforms have been found for this gene. [provided by RefSeq, Dec 2011] (NCBI Entrez Gene Database, 962)

Increased expression (250):
ADO, TACSTD2, DNAJA3, ANXA3, EGR2, CSRP3, MICAL2, TNFSF10, HOPX, S100P, RAD23B, SORD, NRBF2, NFATC3, CA2, HBB, IFI27, CEACAM6, GLUL, CKS2, RNF167, GALNT3, MNDA, MSMB, XIC,
VAMP8, CTTN, CXCL13, RRAGA, CST3, SAT1, NCF2, DNAJB9, MPHOSPH8, ENC1, COL4A5, COG5, TARP, MSMO1, SOX9, CCND2, PEA15, FXYD3, ENTPD1, FOXC1, GPRC5A, RIN2, TGM2, NPIPB3, ARPP19,
ELOVL5, IFI6, COG7, AQP4, GPX1, IL1RN, HERPUD1, ATP6V1D, FADD, CARHSP1, IFI44L, PGC, SHTN1, OAS2, PIP5K1A, CST7, CCR1, RNASET2, SLC31A2, MAPK1, GDE1, BANK1, MS4A6A, SLC1A3, MRPL42,
ACTN1, MYRF, SLC15A2, MS4A3, S100A2, ITGAM, ARG1, CCNB1IP1, MCL1, CHI3L2, KRT17, LST1, H2AC8, IRS2, RELB, KIAA0040, NPC2, RAMP1, ATP6V1G1, GALNT12, H2BC5, TESC, CDC42, CSTA, PLBD1,
ENSA, DEFA4, CLDND1, TSPAN8, GPR65, DCLRE1C, CD9, YIPF6, KLK6, FCER1G, MARCO, MAP7, HSD11B1, SLPI, CNPY3, CLEC7A, CHMP5, HMOX2, MRTFB, ALDH7A1, ARHGEF3, ZNF267, ZKSCAN1, CEACAM8, BPI,
CDS1, ZNF184, STK39, CLEC4A, FN1, LAMC2, PTK2, HINT1, TMEM106B, CLDN1, CAPRIN1, ARHGAP25, SLC1A1, TJP2, GCA, ISG15, ALDH1A3, IRF8, MRPL17, JPT2, CTSH, F13A1, PSMA6, CASP8, ARL5A,
SHROOM2, TNFAIP2, SPTSSA, S100A12, CCDC6, NMD3, GFAP, MAGEB2, TIGAR, SAR1B, RHOA, SLA, MARCHF7, GABARAPL2, DYNLT1, MRS2, YAP1, PCSK6, WASHC4, ERI2, LTF, TAF1D, PIP5K1B, CD55, ARPC5,
TAGLN2, REL, LITAF, RGCC, BIK, PPP3CA, CORO1C, H2BC12, GZMA, SLC44A4, PPID, ATP6V1F, TSPAN6, GM2A, CA8, BMAL2, ADPRM, PDGFC, SLC30A1, ZNF200, SPARCL1, CD46, SERPINI1, HACD3, ARL1,
DEFB1, IFNGR1, PSEN1, CAV2, ASF1A, EXOSC4, SCGB1A1, NOP10, RAB25, RC3H2, SEC14L2, ATXN1, TYROBP, PAWR, RNASE1, TNFRSF12A, DNAJC12, PICALM, GTF2H5, DLST, HAL, OSER1, GABARAPL1, MAX, CPVL,
SNHG32, OAZ3, NUP58, TIMP1, CCL4, OTULINL, PHB2, RBPJ, PDAP1, EIF4G1, MRPS16, EVI2A, MUC5AC, CCL18, PLEK2, NIBAN1, GJA1, GANAB, ZNF410, MNAT1, PPP2R3C, DENND4C, CNTNAP2, FUCA1, SKAP2

Decreased expression (249):
HSPB1, SSBP2, CXCL12, TUBB2B, PDGFD, STC1, NID1, PBX3, CXCL14, SCGB2A1, MAGEA3, ROBO1, CRABP1, TFPI2, RPS4Y1, GAS1, XPO7, MATN2, EEF1A2, RTN2, NID2, AEBP1, ASS1, GNG11, SYNM,
KDM5D, ADGRL2, PDGFRA, AKAP8, RBPMS, PCOLCE, SFRP1, TPM2, PLAT, FADS1, PPP1R3C, MEIS2, POU2AF1, SCD5, MEN1, DOK5, PDGFRL, TMEM176A, MDK, DPYD, NES, CDH1, GREM1, FCGBP, PDZK1,
PEG10, SCGB1D2, COL1A2, TMEM176B, TYRP1, IGFBP5, MGLL, TENM3, PDZRN3, CRABP2, ANPEP, AGTR1, SNX7, RGS5, ZNF423, PLS3, SRPX, ACTG2, UCP2, DCT, L1CAM, TFPI, ISYNA1, PRUNE2, TMEM255A,
IGSF3, SDC1, ANK2, RTN1, TAC1, INA, MAGEA12, KRT15, REG1A, NEFM, OLFM4, CEACAM7, ADCY1, PPP1R1A, ADH1B, CBS, HACL2, EIF1AY, ZIC1, DEPTOR, SGCE, SCN3A, ANP32E, REG1B, GBE1,
SHOX2, COL3A1, LIN28A, DCHS1, CD200, HNRNPM, FGG, PDE4DIP, HOXC10, TIMP4, FHL1, IDH2, CA12, CDH2, KRT20, TNKS, COL14A1, CDC20, DIPK1A, DLK1, POSTN, RUNX1T1, DES, MAB21L2, P3H2,
DDX3Y, ADGRG6, ALB, ADAMDEC1, PAPSS2, SPRED2, ACADVL, NINL, PFKFB3, ENPEP, RELN, JCHAIN, PMP22, OPHN1, EFNA5, ISL1, PLK1, FGB, TOX, EDNRB, RND3, UGT2B28, COL6A3, TRAF3IP2, MME,
VIM, MEOX2, HNRNPA1, AMPD2, COL6A2, RUVBL1, ADAMTS1, GCG, NFASC, PCK1, MTUS1, MAB21L1, CLCA4, COL6A1, ZNF580, DBN1, BMP2, CRYAB, FABP1, SPINK1, AKR1B1, RIPOR2, MUC2, ATP5F1D, APOH,
PELI1, SERPING1, LAMA4, GPRASP1, F12, C14orf132, PAFAH1B3, SYNE3, NANOG, ADRA2A, RECK, CCN2, PTDSS1, CHGA, PPIB, DNMT3A, SAFB2, ATP1A2, PCGF2, VTCN1, NAV2, SLC3A1, AMPD1, KLHL41, DPP4,
ZMYND8, RET, MYOT, HSPA1A, TMEM47, PCP4, HMGB2, EIF6, ZSCAN18, LPIN1, RHOBTB3, ARMCX1, USP22, CHRNA3, TNC, GAL, PCOLCE2, SALL2, CNN1, NECTIN3, PTGS2, GSDMB, MYBL2, OLFML3, ARHGAP32,
DEFA5, PCSK1, TMX4, ALDH1A1, PPP2R2B, DEPP1, SLC38A10, MMP3, CHP2, CD38, CALR, PLXND1, DMD, NRCAM, MPPED2, NTS, ITGA4, PRSS12, LAMC1, ECH1, PABPC4, IL7, STMN2, TFF1

Link: https://ncbi.nlm.nih.gov/gene/962
